QX-314
Homo sapiens, Enrichr library LINCS L1000 Chem Pert Consensus Sigs

Set type: genes differentially expressed after treatment with a drug or compound
Resource: https://maayanlab.cloud/sigcom-lincs/#/Download

Up-regulated or higher (245):
ACD, ACTA1, ADAMTS1, ALOX5AP, AMIGO2, AMPD1, AQP3, AREG, ARHGAP29, ARHGDIB, ARMCX6, ATXN1, BHLHE41, BIN1, BST2, C2CD5, CANT1, CAPN2, CASP1, CASP4, CASQ2, CAST, CAV2, CAVIN3, CCDC47,
CCL4, CCNB1, CCNB2, CCNE2, CCNF, CDA, CDC45, CHMP6, CHRNA1, CKAP2, CKM, CMAS, COL4A5, COL4A6, COQ2, CRABP2, CRELD2, CRK, CRYBG3, CSF1R, CSRP3, CSTF2T, CTSW, CXCL13, CXCL8,
DDX3Y, DECR1, DHCR24, DHRS9, DPY19L1, EFNA1, EGR3, EIF1AY, FAM114A1, FDPS, FIS1, FUS, GABRE, GALNT2, GAS1, GAS6, GATA6, GEMIN4, GGCT, GLI2, GNAS, GPR37, GPRC5A, GTPBP8, HERC6,
HGF, HIP1, HMG20B, HMGCS1, HMGN3, HOPX, IFI16, IFI27, IFI44, IFI44L, IFIT1, IFITM1, IFITM2, IGF1, IGFBP3, IL18, IL1B, IL6R, ISG15, KIF23, KIF5C, KLHL41, KLK10, KLK11, KLK5,
KLK6, KRT17, KRT19, LCN2, LDB3, LGALS1, LIMCH1, LMNA, LPCAT1, LTF, LXN, MAP7, MB, MBP, MCAM, MET, MGLL, MLLT3, MMP9, MRPL24, MRPS30, MTRR, MUC16, MX1, MXRA5,
MYBPC1, MYH11, MYL1, MYL2, MYL4, MYOZ2, NAT1, NCAPH, NDNF, NES, NFIB, NKX3-1, NR2F2, NRP1, NT5DC2, NUP85, OSBPL1A, OTULINL, OXLD1, PADI2, PAEP, PARP2, PBK, PDLIM3, PGBD5,
PHLDA2, PI3, PIK3C2B, PLAAT3, PLAAT4, PLGRKT, PLK1, PNOC, PON2, POSTN, PRND, PRNP, PTGS2, PTHLH, PTN, PTPRD, RAB40B, RARRES1, RASA1, RDX, RGS1, RIN2, RNASE1, RNF167, RRP8,
RUNX3, S100A10, S100A11, S100A12, SCEL, SCGB2A2, SDC1, SDF2L1, SEL1L3, SERPINB6, SFTPA2, SFTPB, SHCBP1, SKP2, SLC12A2, SLC67A1, SLC75A1, SLCO3A1, SLPI, SMPX, SNAI2, SNRNP70, SORL1, SP110, SPC25,
SPINK2, SPON2, ST6GALNAC5, STUB1, SUB1, SUV39H1, SVIL, SYNE2, SYNM, TACSTD2, TBX2, TCN1, TEX10, TFF1, TGM2, TIMM8B, TKTL1, TMEM255A, TNC, TNNC1, TNNC2, TNNI1, TNNI2, TNNT1, TNNT3,
TOP2A, TPM3, TRIM29, TSPAN8, TTN, TUBA4A, TUBB6, TYROBP, UPK3B, UPP1, WT1, ZBED2, ZBTB18, ZDHHC6, ZIC1, ZNF185, ZNF586, ZW10, ZWILCH, ZYX

Down-regulated or lower (248):
ABCB7, ATP6V0E2, MFAP5, SLC35E3, EPCAM, CHIC2, GNPTAB, FABP4, GAP43, SLC39A14, COLEC12, DRAM1, PALM, BEX1, UBR4, MPP1, CHI3L1, HMGCS2, WASHC4, MTHFD1, ABHD3, CD2AP, ALDH1A1, ANPEP, NEDD9,
VCAM1, FOXG1, AHCY, MT1X, RTN3, SOD2, RCAN2, GPRASP1, MT1G, PPP1R15A, CD200, HGD, GRAMD2B, SERTAD2, HSPA6, SMAD1, RNF38, FOXD1, PDGFRA, CD40, RIMBP2, MT1E, RCAN1, DSP, FZD5,
GLUD2, STAG3, TNFAIP8, MT1M, SAT1, PENK, FERMT2, LRRC15, TWIST1, PLPBP, CDKN1A, FCGRT, PLOD2, LDB2, ACSL1, DNAJB6, RGS4, RUBCNL, CEMIP, PPP2R5E, COL2A1, EIF2S3, ADH5, PDE8B, IARS2,
NQO1, CA2, TSPAN7, SLC38A2, LOX, RBP4, PTPRN2, ABL1, TESC, MT1F, PLPP3, PDE2A, ARNT2, APLP2, MT1HL1, OSBPL10, ATP6V1D, TERF2, AKR1C1, HSPA8, TACC1, FSD1, ARPP19, EIF5, REV3L,
SYT1, NMT2, TBXA2R, ARG2, VTN, GLUL, HBB, CD19, IGFBP5, HMOX1, TAGLN, DCK, HIVEP1, CSTA, UCHL1, SCN3A, RAB29, RAB17, AHSG, FKBP1B, IDO1, DNAJA3, AKAP12, ABCC5, GNMT,
CA12, WDR7, MSX1, MT2A, AKR1C2, DHDDS, SQSTM1, P2RY14, ALDH2, CTSB, CCN2, LBH, RHOB, OSBPL8, ENPP1, BANK1, KCNE4, GLUD1, GCH1, RIOK3, MT1H, FGFR1, ANKRD12, ID1, DHRS3,
NT5E, IL32, APOM, BCL2L1, STX1A, OAT, SCG5, ALB, POR, PLCB1, PRKAR2B, CSF2RB, MUC5AC, HSPH1, SLC16A1, GDF15, ERO1B, APOA2, COL11A1, GPX2, FTH1, GPBP1L1, EFEMP1, EPHX1, ARID4B,
PLIN2, SPRED2, EIF5A, HERPUD1, PTGER3, PPP1R12A, ADM, OLFML3, FOXN3, TMEM131, PTX3, SWAP70, GEM, ASXL2, CANX, TIMP3, GJA1, CNN3, HS2ST1, UGCG, SIAH2, LASP1, SLC15A2, AKIRIN1, PUM2,
CHRNA3, TGFA, CXCL12, TPST2, DLC1, SORBS2, PCSK1N, DNAJB1, SLC30A1, EMX2, ACAP2, DENND5A, SEC24B, INA, HBD, ZNF652, ACAA2, DCN, DDIT3, KCNJ15, HACD3, RAG1, STK24, CXCL11, PCK1,
SOCS2, PSMF1, SYNGR3, GBE1, C5, CHST15, FOXJ3, KCNK3, HMGA1, CHORDC1, FBXO2, FBXL14, ENO2, ZMAT3, SEH1L, GAL, ZNF423, SERPINF1, WSB2, SCG2, GLS, RRAGC, AKR1C3
